Set: CPC001 PC3 6H-gr 127935 hydrochloride-10.0
Species: Homo sapiens
Database: Enrichr library LINCS L1000 Chem Pert
Set type: genes differentially expressed after treatment with a drug or compound
Resource: https://clue.io/

Up-regulated or higher (66):
ACTB, ADAM23, ADCY2, ADH5, AP1S1, AP2S1, APOBEC3G, ARHGEF3, ASIC2, ASRGL1, ATP1A1, ATXN2L, BTF3P11, C1QB, C2CD5, CASP10, CBLL1, CCL18, CCL25, CDH3, CDHR1, CEP76, COL1A1, COL8A2, CPA4,
CRY2, CRYGB, DBH, DCAF10, DDX3X, DNAH9, DRD2, DYNC2LI1, ENTREP3, EPOR, ERLIN1, ESR1, FBXO9, GPD2, GRID2, GRIK1, H3C8, HFE, HLF, JUN, KCNK5, LRPAP1, MAIP1, MNAT1, MSX1,
MVB12B, NOTCH1, PHKB, POLE2, PPARG, PPIL2, PPP1CA, PRAF2, RBM15B, SLC27A3, SNCA, SOX11, TM4SF1, UBE2C, UNC93B1, ZNF148

Down-regulated or lower (28):
- ITIH4 (inter-alpha-trypsin inhibitor heavy chain 4)
- ANKRD2 (ankyrin repeat domain 2)
- CASKIN2 (CASK interacting protein 2)
- AFF1 (ALF transcription elongation factor 1)
- ZNF91 (zinc finger protein 91)
- ABCA5 (ATP binding cassette subfamily A member 5)
- UBE2L6 (ubiquitin conjugating enzyme E2 L6)
- ZNF586 (zinc finger protein 586)
- ACOX1 (acyl-CoA oxidase 1)
- HSPH1 (heat shock protein family H (Hsp110) member 1)
- ENPP1 (ectonucleotide pyrophosphatase/phosphodiesterase 1)
- MELK (maternal embryonic leucine zipper kinase)
- DDR1 (discoidin domain receptor tyrosine kinase 1)
- CDC14B (cell division cycle 14B)
- BABAM2 (BRISC and BRCA1 A complex member 2)
- NPM3 (nucleophosmin/nucleoplasmin 3)
- ZNF862 (zinc finger protein 862)
- KLHL21 (kelch like family member 21)
- DYRK2 (dual specificity tyrosine phosphorylation regulated kinase 2)
- HCG4B (HLA complex group 4B)
- CYLD (CYLD lysine 63 deubiquitinase)
- ASF1B (anti-silencing function 1B histone chaperone)
- VIPAS39 (VPS33B interacting protein, apical-basolateral polarity regulator, spe-39 homolog)
- STAT5B (signal transducer and activator of transcription 5B)
- APOOL (apolipoprotein O like)
- ST7 (suppression of tumorigenicity 7)
- SNTB2 (syntrophin beta 2)
- RECK (reversion inducing cysteine rich protein with kazal motifs)
